# nod2_21335489_hek293_lof_human_gpl570_gds4416

Organism: Homo sapiens
Source: Harmonizome dataset GEO Signatures of Differentially Expressed Genes for Transcription Factor Perturbations
Set type: transcription factor perturbation
Association: gene-transcription factor associations by differential expression of gene following perturbation of transcription factor
Measurement: gene expression by microarray

Increased expression (562):
MAP1LC3B, NRXN3, ZCCHC14, CDT1, ZFP90, STRN, ZNF83, CENPBD1P, ARPC4, CCNE2, SF1, TRAM1, MTHFSD, AGA, SNX4, ZNRF2P1, ATMIN, USP10, TENT4B, HSD17B6, VKORC1, B3GALNT1, ZNF600, PHF10, SERPINI1,
DUSP5, LKAAEAR1, ZNF232, ELMOD2, JAGN1, RAB40C, RNF170, DEF8, ZNF43, METTL26, TPM1, ZNF492, APRT, CMC2, NIPAL1, WLS, PCMT1, TSEN2, OLMALINC, PLIN5, CEP89, SEC22A, GPR27, CHCHD4, ADCK2,
ARHGEF26, CSPG5, PRDX4, ZNF468, TCF25, MYO7B, GK3, CYBA, H3C10, CAMK2A, TERF2IP, FGGY, COX4I1, EMC3, TRIB3, CAV2, SEC22C, WTAP, SEC62, LINC02901, LRRCC1, MYEF2, CNIH4, TMEM18, GPM6B,
TMEM170A, GLT8D1, PLOD2, ZNF257, SCML1, LSM14A, ZNF44, ATP13A4, ANKRD13C-DT, RAD18, NIP7, CACTIN, GCSHP5, SSR1, FBXL4, TES, ZNF677, TMEM107, ENOPH1, GGCX, ANKIB1, IQCK, FGD5-AS1, MCMDC2, LONP2,
TSPAN6, NALCN, CENPN, MRPS25, FAM201A, FBXO32, GK, FAM107B, FTO, RBL2, IL17RD, HERPUD1, CXCL12, SYNCRIP, ZNF91, DNAJA2, ELOVL4, IL1RAP, LINC00607, METTL23, POLR2C, LINC00566, CDIPT, ZNF320, B3GALT6,
RPUSD3, CLTRN, HSDL1, FAM8A1, SPAG16, USP7, SRSF11, TMEM186, ZNF700, PLPP5, MAP7D2, EMC8, HEMK2, PON2, CWF19L1, ZNF267, ZZZ3, LMBRD1, PIGV, SPATA17, ABHD6, MDH1B, USP14, EXOG, GINS2,
CMTM4, PPM1L, PRSS23, TMEM14C, COTL1, SESN1, LOC100505711, KCNJ5, SSX2B, GNB4, FAM85A, AP1S2, PIGF, KRCC1, SDK2, MASP2, BOLA1, GMPS, ENPP2, LRCH4, C6orf120, RMI2, HELQ, ANOS1, SEMA3B,
RFT1, PFN2, SELENOS, CHAC2, RPL13, MED30, GPM6A, CBFB, TCFL5, ZNF137P, SPG7, CD300C, AGPAT5, TBC1D24, BCAP29, TMED7, ITGAM, NUDT21, CFDP1, JPT2, CUL5, CDH1, JPH3, SHCBP1, HTATIP2,
HSBP1, PIGK, INHA, ARRDC4, CYLD, H2AC8, TCAIM, TSC22D3, NBN, SH3BGR, LPCAT2, KLF2, ACTA2, SELENOF, RHOF, SOX7, TMX3, THUMPD1, ODF2L, MKRN1, RBM8A, ELOVL7, CHMP3, DHRS7B, CRAMP1,
ARMCX4, DYNLRB2, TXNRD3, NETO2, FAM216A, NDFIP2, KCNJ2, ULK2, CTNNB1, GIT2, MUC20, PGRMC1, LEPROTL1, EPHB4, PPP1R14D, LAMA4, RNF175, MON1B, RNASE4, TBC1D16, PIGX, SLIT2, PIGP, CNBP, HGSNAT,
CAV1, ROBO2, CMC4, ELOVL2, TMEM254, CHD9, TBL1XR1, SENP6, KLF5, RNF144A, DDB2, LGR5, SNHG12, HOXA5, CHMP1A, LINGO1, HPS3, FAS, MAGEA3, LOC100130219, SELENOP, MRPS22, CKLF, DIO2, MRPL57,
ZFPM1, COQ9, LPGAT1, FAM181B, C15orf62, ASPH, PRIM2, LINC00926, CASK, ST6GALNAC3, PCOLCE2, AIG1, DBNDD1, TAMM41, SEC63, TRBV27, PCDH19, DYNC1LI2, TUBE1, TIPIN, USP33, BBS2, SCARB2, MIR570HG, TSEN15,
KNOP1, TPPP, SPARCL1, GET1, CYB5B, SLC12A4, FAM9C, PRAME, CTH, EPB41L5, NAP1L3, PSMD7, GSE1, TMEM168, SIRT5, PYGM, WWOX, DPYSL2, CD164, ENO1-AS1, LOC728613, ESRP1, HMBOX1, ZNF85, ATP13A3,
ERCC4, SVIP, UFL1, PHKB, DIPK1A, ITFG1, LOC642533, POLR3K, POGLUT1, BTD, CELSR3, PKP2, TMTC4, CIAPIN1, RPS15A, DNPH1, ETNK1, DNAJC5, HSF2, GPR180, RNF13, PABPC4L, ORC6, LOC727916, SRD5A2,
AZI2, OTUD6B, ING3, XK, ELOB, PRKCB, EPC1, ANKRD13C, ZNF32, ACSL6, IFNAR1, RELL1, PRDM13, ANKRD46, CDKN2B-AS1, TMEM135, NAE1, BBS7, MET, PPM1D, AK2, IQCH, ZKSCAN7, TAF1C, DNAJB9,
ASB13, SRGAP3, LOC100507201, TUBGCP5, ATRAID, TM2D3, REEP1, SULT1A1, ZNF627, B9D1, GATM, ESRP2, TNMD, ANKRD26, ITGB4, ANXA4, THUMPD3, LACTB2, PRXL2A, ZNF319, CLDN1, AADAT, OXR1, SNX1, PLAGL1,
CSN1S1, TMF1, TRAPPC13, MGAT4A, KRTAP7-1, GREB1, WDR27, SRD5A3, BRK1, TMEM38B, ARL6IP1, LRP3, RTN4, UTP4, RALGAPA2, PSENEN, RBSN, ZNF599, RABGGTB, MAST4, TIMM21, H2BP1, TMEM50A, CLDN23, DUS4L,
FGFRL1, PPP1R14C, VPS54, LOC339622, MARVELD3, IGFBP7, IDH2, DNHD1, OGFOD1, HSPA1B, RPS15, GSPT1, MLYCD, PHLDA1, TMEM50B, NHS, LOC81691, PREX2, AIP, TXNL4B, RBM17, GFM1, CFAP70, CNEP1R1, TMEM17,
NBPF1, TK2, CCDC42, SQLE, RNF166, FANCA, SLCO1A2, SERINC3, LRRIQ3, IQCB1, SERINC5, TMEM255A, PEX3, ALDH1A1, PIGN, NDUFAB1, SLC1A2, GYPA, DAPP1, CD47, VLDLR, CLGN, PRKAR2B, PPHLN1, NRARP,
EHHADH, NUDT7, TRPC1, YIPF5, TERF1, LINC00339, GLRB, TCTN1, PRTFDC1, ANKRD11, RAB25, AMZ1, ZNF649, LOC100505978, RAB37, SLC30A5, CHRNB3, SFRP2, PBLD, OSBPL11, C9orf72, YPEL1, SNX22, SLC20A2, RNF138,
EBP, TMEM234, NKAIN2, ZNF239, STS, ZFP1, SOWAHC, DNAJB11, C18orf32, USO1, SALL4, SLC25A32, PDP2, RAB40B, BANP, NMRK1, PCDH9, SRPRB, SETD9, LSG1, CAPS, ZNF501, ALG2, GINS3, PPP5D1P,
LOC339803, ATP11B, FAM76A, ZNF844, AFG3L1P, CFAP68, SPART, AP1G1, COG4, ADAMTS18, LCN12, A2M-AS1, POLQ, GSK3A, CCDC121, PLCG2, TXNDC15, PSTPIP2, SLC6A11, ASB4, SPAG11A, TMEM45A, KCNG3, ZDHHC14, TYW3,
GRPEL2, CRNDE, ZNF880, IER3IP1, SRPX, HSPA14, NIPSNAP3A, SOX30, CLDN10, RHOT1, ZNF747, TMX4

Decreased expression (951):
LOC389834, TRIP12, MAP4K5, MARCHF7, CALCB, MT1X, BUB1B, ZC3H8, FTSJ3, ASGR2, NDUFA10, ALS2, ANKFY1, CDK6, APPBP2, CELA3A, FOXN3, DNAJB6, HYCC2, SH3BP5, CDK11A, GCNA, SP110, KIF4A, TCL6,
ZC3H15, UPP1, SLC16A14, SGO2, EDNRB, HSPB8, BBS9, ATG2B, HOXD3, SOX11, CDKN3, FN1, KLC1, XPO4, MAML1, TMEM243, BUB1, CAPRIN1, PPP1R7, CXXC4, HJURP, BMP2, PPP2R2B, LOC100093631, HEXIM1,
PCLO, UBE2Z, KLHDC7A, PKP4, SULT1C4, PPIA, IFI16, SCIN, MGA, RNF216, PCDH20, TMEM60, NEMF, ANAPC1, ZNF354B, OXA1L, GHR, EFCAB11, NABP1, CDKN2B, PAPOLA, GORASP2, CNOT6, ARPC2, CSRNP3,
EPB41L4A, SYNPO2, RAB3GAP1, KMT2E, LUM, DDX6, XRCC5, ID2, HDAC2, MT1F, DBF4, DNAJC9-AS1, ZCCHC12, AGPS, COPS9, MT1H, SORCS1, RHOQ, ID1, ABCA8, H2AZ2, TUG1, TAX1BP1, NFE2L2, TMEM237,
DDX39A, IGF2BP3, PDE6D, MLLT10, TWIST1, UBE2QL1, TLK1, ABI2, GON4L, SALL2, TSPAN7, AMPH, PCDHA1, SCRN1, GMIP, UGGT1, TMBIM4, C14orf132, SLC2A3, ACVR1C, LYPD1, IDE, CCND2, ERCC3, GDF2,
FANCM, RALA, SKAP2, SLC27A5, NEK9, AKR1C2, METTL3, KLHL28, FAM171B, DHRS2, TIGD1, PSMC5, APOBEC3B, RBM26, SAMD9, CDCA3, ACADL, PIKFYVE, GUSBP11, RAB3C, ZFAND2B, SLC7A11, MTX2, TRIM6, GRB10,
MMP15, CYCS, ACTR3, NCKAP1, DYNC1I2, METTL21A, LSAMP, MNAT1, CCNK, TMEM260, PHF14, RIF1, RANBP2, LOC100506319, MT1G, MTERF1, KDM4A, MUC16, CHMP4A, PSEN1, TSN, PRMT5, PRUNE1, ROBO4, GNG2,
SIK3, RAC1, PHF23, PURB, AURKA, PIK3C2A, FGF13, WDFY1, MAX, HMOX1, ZNF12, CXCR4, TRIP11, SETD7, CDKN2C, STAT1, TNC, ATG14, ISL1, USP24, ASMTL-AS1, ACTR10, GLI3, MT2A, PTENP1,
CREB1, ST8SIA4, POC1A, RBM4, GLCCI1, PLEK2, TUSC1, PLEKHB2, TEX14, CEP128, GTF3C3, ATG4B, SLIRP, SKA2, PPP1R1A, TASOR, MARK3, SLC25A12, ZNF562, ZFYVE21, ALOX5, LRATD1, CT47A1, TM4SF1, TUBA3C,
GRK4, SERBP1, TCF3, OPTN, SPOCK1, RFC3, SUPT16H, ANLN, SIPA1L2, SRA1, KIF2C, STK32A, PBRM1, RGPD6, BTBD10, ACLY, RBMS2, GPD2, ZCCHC7, SAP130, ARL4C, CDK13, TTL, GNAI1, WDR20,
PSMD1, EPHA3, CDK15, ANKRD65, NIFK, ORMDL1, POLR1F, ADA, TRIM37, MYO1B, FOXK1, TAGAP, EPPK1, ID3, PPP2R5E, STYX, TMOD1, COQ10B, CSRP1, PRC1, CYP1A2, BCL11B, NPY, CHMP4C, KCTD7,
WDR36, GGT1, DNAH3, PENK, TNNT2, ECH1, TXNIP, STK17A, HELZ2, DMRT3, ZNF182, COL10A1, LGALS3, SNAI2, TMEM198, EIF5, CENPA, NEK2, ATIC, ENO2, TNRC6C, AMMECR1L, GNA13, TPX2, PIGH,
EIF2B2, GPSM2, EIF4H, WDR33, TINF2, LRRC23, TTC38, DTYMK, CLTC, PRR5-ARHGAP8, SP3, DPH2, SLC38A6, DMRT1, FAM220A, SMAD7, CNOT2, TLK2, SYNJ2, NR3C1, SCRG1, DNER, AKR1C3, VAV1, ITCH,
MAP3K2, MRM2, MZT2B, CTNND1, DLX2, KDM5B, BCORL1, MATR3, ZEB2, NFYC, DCAF4, STAG2, PHC2, PBX1, GIGYF2, MTERF4, FKBP11, COPS8, AVL9, PPP4R3A, SERPINE2, MDH2, DBI, UBXN2B, SPOPL,
LOC100506922, INF2, EML3, ARLN, DYRK1A, SUMO3, ZNF572, KIF20B, PCNX1, HOXD10, VIM, BAG5, HTATSF1, ZEB1, PRPF40A, ACOT1, SPMIP8, KLF10, TFCP2L1, MFF, AP2B1, CHN1, PRPF31, MAOA, NTN5,
SPAG9, RBM25, BAZ1B, GATA2, SSB, PSMB5, SSTR5-AS1, GTF3C4, ZNF230, NEDD4L, CNTN1, METTL8, RSBN1L, NDUFV3, PTGER2, RND3, LOC100506713, SSX3, HNRNPA2B1, BAZ2A, TMSB4XP8, HNMT, CKAP5, ANXA2, MERTK,
AKR1C1, SLC35D2, DTNA, PRDM2, STARD3NL, R3HDM1, BTN3A1, PLEKHM3, C1GALT1, VIPAS39, CRYBB2P1, NCKAP5, COL5A2, HNRNPA3, CENPF, MAPK1IP1L, GMPR2, SAMD5, ERCC6L, SEPTIN10, TPST1, N4BP3, BRF1, KRTAP2-2, CCN1,
BUD23, NUDCD3, SEC23A, ARID4B, AP4S1, HOXA10, PGRMC2, MYOF, ZBTB35, PRPS1, TMEM259, EPHA6, MOB3A, EP300, SON, ARHGAP11A, VARS1, GPR21, NMT1, CGA, RBM5, GATAD1, MT1E, NAPRT, NFKBIA,
AGTR2, LIFR, CLPP, JPX, ANGPT1, AMIGO2, ZNF786, PLEKHA3, WDHD1, BZW1, POMT2, MZT2A, SPC25, SPINK13, CCL2, ENSA, ARL5A, POLR1B, TOP1, GSPT2, EMILIN2, THBS2, FNTB, AKR1C4, MT1HL1,
NRDE2, EPB41L3, JAK3, PPIG, KLHL7, EIF3D, MREG, KLF6, LRCH1, TFF3, PLAGL2, EIF2AK1, IL21R, PIP5K1B, FBXL18, ORC2, DEFB129, CYBRD1, RBMS1, DHRS7, RAC2, SEC61G, INPP1, SGPP1, RASA3,
FIBP, VEGFC, APOE, PRKRA, CCND1, BTBD7, GSTK1, SF3B1, AGO2, PTEN, WDR12, FEN1, POLR2D, FIGN, MAGED1, SPATA7, SLC20A1, CLASP1, SCAMP5, SPTBN2, ITGAV, GNG4, SC5D, UBE2E3, IER3,
SYT1, KIRREL1, MTMR4, GBP1, NAV1, DNAJC10, CUL3, KBTBD2, CPNE1, HYCC1, ARL4A, CCNYL1, PPP1CA, NDRG2, WDR75, HSPA9, IDH1, TTC3, TXN2, S100A11, CD24, MAP3K6, PIK3R3, HECW2, LYZL4,
CHML, MSL1, GREM1, PSMD6, SNX13, LIMS1, BCL2L11, FRMD6, KDM4B, EGOT, KRT18, FZD1, NF1, RHOU, HMGB1, LSM5, LINC01148, ZC3H14, HLA-DQB2, LOC150776, DMAC2L, IK, AGFG1, TOX4, TEX261,
G2E3, ARHGEF39, HSPB1, RBAK, UBL7, MTHFD1, MIOS, OR6W1P, MRPL44, SLC6A15, HLA-DRB4, CDADC1, CCDC93, KSR1, PTPRO, OAS3, RTN1, NR4A2, REXO2, WARS1, THOC5, ACACB, LOC338620, TTC14, CWC27,
TUSC2, RNF115, PRR11, DNM3, SHE, LIMK1, CCNT2, RHOBTB3, PTPN12, IMP4, PSMA3-AS1, TNFRSF9, CHRM3, ASB1, DDX18, NPAS1, EN1, KDR, FBXW2, SLURP1, SLC16A3, LYSET, FNDC3A, BMPR2, RNPC3,
DDX24, CACUL1, SNAPC3, NSRP1, KRTAP19-3, VWDE, CCDC107, CFAP74, COPS7A, SNHG4, OLAH, RNASET2, NDC80, RAPGEF5, AHSA1, AKAP7, BDP1, TAS2R1, CCDC71L, SLC17A3, RALB, FGB, SMAD6, SOX9, MAPK1,
AAMP, EFCAB14, RABGAP1, RFC2, KIF13A, TRPS1, NDUFB3, ATP2B3, NSUN5, UBL3, IGFBP5, LOC100287808, AMMECR1, FIBIN, LY6K, ABCB1, NR0B1, GABARAP, ZFYVE26, LILRA3, GPCPD1, HSPA4, VMA22, LRRC7, TRIM10,
NAA30, NUBPL, BECN1, PRKAA1, ZNF713, MCTP2, MINDY4, STAG3L4, TEAD3, GID8, SMAD2, STAG1, STAT5B, ZNF544, BCR, GPAM, ANKRD10, ARVCF, GARS1, GNA12, TAC1, PFKM, PET100, COXFA4, TUBA1B,
AJUBA, ELSPBP1, CHP1, OSBPL10, LOC646762, RCC1L, DISP2, SNW1, CCZ1B, KRTAP4-1, KCTD21, PWWP3B, ST6GAL2, PIAS1, TRIM3, RNASE1, SEPTIN2, NAP1L2, PWRN1, RBMY1J, SUSD3, NSMAF, NRP2, BAZ2B, STK16,
KCNJ8, FAM133DP, PSG9, BCS1L, ARHGEF40, CELF1, TMEM248, GAL, UBR3, LOC100130456, BARD1, CIRSR, METTL17, EPAS1, CHRDL1, RB1CC1, ARF6, RELL2, PPA2, TDRD3, EPB41L4B, ADGRL3, TRMT11, C3orf80, BROX,
LOC401068, SETMAR, CHCHD6, UNC50, CRBN, LOC646903, ZMAT3, RAB2A, ZNF777, MAP3K14-AS1, C1orf174, METTL9, EID2B, TMEM176B, NAA60, CPQ, RWDD1, SNHG9, LIAT1, KDSR, PHF20, CGREF1, AGGF1, SLC12A2, CYP2R1,
EBAG9, POPDC1, BCKDHB, BPHL, ZNF200, MPHOSPH6, GCNT2, SRD5A1, STOML1, CHD2, TIMMDC1, ACP3, ERLIN2, ALG5, RORA, HEATR3, RBM48, IST1, POP7, CTBS, ISL2, NRCAM, ZFP28, EPHA7, ABAT,
MYL1, LPP, ALDH1L2, PPP1R11, BSPRY, PPP1R2, CDHR1, PET117, ZNF542P, IL17RB, QKI, SLC44A5, NCK1, DBR1, LOC729870, VPS35, MAF, SFRP1, LINC00467, ACSM3, NOBOX, ARL8B, GAB1, SLC49A4, DPH6,
TRAPPC2L, ZMYM6, CCDC26, RIOK1, NIPAL2, MACC1, NAA50, OGFRL1, FBN1, PREP, RNASEH2B, RMDN1, SLC35H1, RPA2, LIF, H2BC8, CSNK1G3, MYO5A, RBBP6, THNSL1, SFXN2, SPATA18, CREB3L1, FCGR2B, HIP1,
FASLG, MORN1, ZNF610, RAB39B, FCGR2C, SMIM43, MAPK11, RANBP9, EARS2, PEX13, SLC2A10, IFT80, ZNF879, DEMA1, ID4, GGH, REPS2, CNOT1, SSH1, CD6, ZNF165, WDR44, LOC283861, SPCS1, OSTM1,
EIF1B, DEAF1, PDCD4, MBTPS2, ZNF667-AS1, ZNF23, SLC39A4, ZNF280D, PSMD5, KISS1R, EMP2, PPP1R3A, CHST7, COL14A1, POFUT2, CMTR2, SAYSD1, TM7SF3, PTER, DUSP22, LOC729887, NDUFB10, FBXO8, NANOS1, SULT1A4,
NR2F2, PAM, SULT1A2, FNIP2, TFRC, DDX50, CDS1, LONRF1, MAGT1, ARF4, SEPTIN6, NPEPL1, BEX1, KLHL22, GPR62, FMN2, EGR4, NUTF2, LINC01620, LOC729680, SLC5A4, RPS6KA6, TSPAN31, TOMM20, NUCB2,
CLDND1, ERCC6L2-AS1, RAB9A, TMEM39A, SYPL1, EIF4A2, SUFU, ACADM, ADAM9, ATG7, ZIC5, PYCR1, BCL6, CYB5D2, RBBP7, MCPH1, HSP90AB1, MBTPS1, TMEM106C, ESYT2, MMD, UPF3A, TNFRSF10D, CISD2, GUSBP1,
SLC35A1

Study: GDS4416
Link: http://www.ncbi.nlm.nih.gov/geo/query/acc.cgi?acc=GDS4416
